# GSE195503 1 V 0 PROGESTERONE HUMAN

Organism: Homo sapiens
Source: Enrichr library RummaGEO DrugPerturbations 2025
Set type: genes differentially expressed after treatment with a drug or compound
Resource: https://rummageo.com/

Up-regulated or higher (624):
ABCC4, ABCE1, ABHD17C, ACAP2, ACBD7, ACTN1, ADAMTS15, ADAMTSL1, ADGRE5, ADGRG6, ADI1, ADORA2A, ADORA2B, AFAP1, AGPAT5, AGTPBP1, AHNAK2, AIDA, AK5, AK6, AKAP12, AKT1S1, ALDH18A1, ALDH1A3, ANK1,
ANKFY1, ANKRD1, ANKRD11, ANKRD28, ANTXR2, APBB2, API5, APLN, APOL1, APOL6, APP, APPL1, AREL1, ARHGAP23, ARHGAP29, ARHGDIB, ARHGEF10, ARHGEF28, ARK2N, ASAP2, ASNS, ATF4, ATL1, ATP2A2, ATP8B1,
AVEN, AVL9, AZIN1, B4GALNT4, BASP1, BATF3, BCAR3, BCL2L1, BIRC3, BMPER, BRIP1, BTBD3, BUB1, BUB3, BZW1, C2orf69, CACNG4, CAMK2G, CAPN2, CAPRIN1, CARNMT1, CASK, CAVIN2, CBFB, CCDC190,
CCDC71L, CCN2, CCND1, CCNYL1, CCT3, CCT5, CD200, CD44, CD59, CD82, CD83, CDC42EP3, CDCP1, CDK17, CDKN2B, CDON, CDYL, CEMIP, CEP170, CEP250, CILK1, CITED2, CLDN1, CLEC11A, CLMN,
CLU, CMBL, CNIH3, CNN2, CNNM1, CNOT1, CNOT12, CNOT3, CNTNAP1, COA7, COL13A1, COL1A2, COL4A2, COL6A1, COL6A2, COL8A1, COQ8A, COTL1, COXFA4L3, CRYBG1, CSRP1, CTIF, CTSC, CWC25, CXCL12,
CYBRD1, CYFIP1, DCBLD1, DCBLD2, DCDC2, DDAH1, DDIT4, DDX52, DDX56, DENND5B, DESI2, DFFA, DIP2A, DIRAS3, DMBT1, DMKN, DNMT1, DRAM1, DSTN, DUSP5, DUSP6, DYRK2, DYSF, EBNA1BP2, ECE1,
ECM1, EDN1, EFEMP1, EFHD2, EFNB2, EFR3B, EGR1, EHBP1L1, EHD3, EHD4, EIF3C, EIF3D, EIF6, ELL2, ELMO2, EML1, EML4, EMP1, ENC1, ENOX1, EOGT, EPHA2, EPHA4, ERAP1, ERCC6L,
ERLIN1, ESYT2, ETS1, ETS2, ETV4, ETV5, EVI2B, F2R, FAIM2, FAM107B, FAM13B, FAM174B, FAM217B, FAM3C, FANCI, FAT4, FBXL5, FCHSD2, FGF1, FLII, FMN1, FOSL1, FST, FSTL5, FUS,
FXYD5, FZD2, FZD7, G3BP1, GABARAPL1, GADD45A, GALNT1, GAS6, GATA3, GBP1, GCLM, GDE1, GFPT2, GJA3, GJB2, GLIPR1, GLMN, GLO1, GMPS, GNG11, GOLT1A, GPAT3, GPR39, GPRC5B, GRIN2A,
GTF2H1, GTF3C4, HACD3, HDAC9, HELZ2, HERC6, HHIP, HIVEP3, HMGA2, HNRNPAB, HOXB4, HOXB7, HSP90AB1, HSPH1, IARS1, ICAM1, IER2, IFFO2, IFIT2, IFIT3, IFITM3, IGF2BP3, IGFBP3, IL1RAP, IL27RA,
IL6ST, INA, INHBB, INSYN2A, INSYN2B, IPO7, IRAK1, IRF1, ITGA3, ITGA6, ITGB1, ITGB4, ITPKB, ITPRID2, ITPRIP, JARID2, JPH2, JUN, KCNAB1, KCNH8, KCNK2, KDM3A, KDM4A, KDM5B, KIF1C,
KIF2A, KIFC3, KIRREL1, KLF6, KLHL5, KPNA4, KPNB1, KRT80, LACC1, LAMB1, LATS2, LAYN, LGALS3, LHFPL2, LIF, LIFR, LIMA1, LMNB1, LOC102724428, LOC102724560, LOXL2, LPAR1, LRFN4, LRIG1, LRRC75A,
LTBP3, LTBR, LTV1, MALT1, MAP3K14, MAP3K7CL, MAP4K4, MAPRE1, MARCHF4, MARS1, MCFD2, MEST, MGAT5, MLPH, MMP12, MMP2, MN1, MOK, MPP4, MPRIP, MRPL3, MSRB3, MT1E, MT1X, MTAP,
MTF2, MTHFD2, MYBBP1A, MYBL1, MYC, MYL9, MYLK, MYO10, MYO1B, MYO1E, MYO5B, MYOF, NAA15, NAA25, NAV2, NAV3, NBAS, NCAM1, NCEH1, NDC1, NEDD4, NEDD4L, NFE2L3, NFKB2, NID1,
NNMT, NOG, NPAS2, NR3C1, NSFL1C, NT5C2, NT5E, NTM, NTN1, NTRK3, NUDT21, NUP155, NUP160, NUP50, NUP58, OPTN, OSGIN1, OXTR, PALM2AKAP2, PAPOLA, PAPPA, PCBP2, PCDH7, PDCD1LG2, PDLIM5,
PHACTR2, PHACTR4, PHF10, PHLDA1, PIGW, PIK3R3, PIP4K2A, PIR, PITPNB, PLAT, PLAU, PLAUR, PLCXD2, PLEKHG3, PLK2, PLPP6, PLXNA1, POGK, POLE3, POLR1A, PON2, PPIF, PPL, PPP3CA, PPP4R3A,
PPT1, PRDM8, PRDX5, PRKAG2, PRKCE, PRMT2IP, PRNP, PRPF38B, PSAT1, PSMD1, PSPH, PTGFRN, PTPN14, PTPRB, PTPRJ, PTX3, PVR, PYGL, RAB27B, RAB3B, RAI1, RALGDS, RAP2B, RAPGEF1, RBM19,
RBM3, RBMS2, RCC2, RCN1, RDH10, RDH11, RELB, RFK, RFTN1, RFX5, RGMB, RGPD5, RGS4, RIGI, RIN1, RIN2, RND3, RNF24, RNF38, RORA, RRP1B, RSAD2, RTL10, S100A11, SAMD4A,
SAV1, SCG2, SCML2, SDC4, SEC14L1, SEC14L3, SEMA3A, SEMA3C, SEMA3D, SEMA7A, SERINC3, SERPINB2, SERPINE1, SERPINE2, SERTAD4, SESN3, SF3B6, SFXN1, SFXN3, SGK1, SH2D4A, SH2D5, SH3KBP1, SH3RF2, SH3RF3,
SH3TC2, SIGIRR, SIPA1L3, SLC12A3, SLC12A9, SLC19A1, SLC20A1, SLC25A13, SLC2A1, SLC2A12, SLC2A3, SLC30A4, SLC35F2, SLC38A1, SLC38A4, SLC43A3, SLC6A6, SLC7A1, SLC7A8, SLC9A7, SLF2, SLTM, SMAGP, SMARCA4, SMG9,
SMURF2, SNAP25, SORL1, SORT1, SOX9, SP8, SPARC, SPCS3, SPRY2, SRGN, SRPK1, SRPRB, SRRM1, ST13, ST3GAL5, STAT3, STAT5A, STIL, STK40, STMN3, SVIL, SVIP, SYNJ2, SYNM, SYNPO,
TACC2, TAF6, TAGLN, TARBP1, TCF19, TCHP, TCOF1, TFDP2, TFPI, TFPI2, TGFBI, TGFBR2, THBD, THBS1, THG1L, THSD1, TIMCC, TIMP1, TIMP3, TJP2, TLE4, TLN2, TM4SF1, TMEM132A, TMEM158,
TMEM200A, TMEM201, TMEM245, TMPRSS4, TMSB4X, TNFRSF10D, TNFRSF11B, TNFRSF21, TNFSF15, TNFSF4, TNNC1, TNRC6A, TNS3, TOMM40, TOP3A, TP53, TPBG, TPM3, TPM4, TRAK1, TRIB1, TRIB2, TRIM16, TRIM2, TRIM38,
TSC22D1, TSHZ3, TSPAN9, TSPYL2, TSR1, TTL, TXN2, TXNIP, TYMS, UACA, UAP1, UBALD2, UBASH3B, UBE2I, UBE2J1, UBE2Q2, UBE2V2, UBP1, UGCG, UHRF2, UNG, UPF3B, USP39, UTP25, VAT1L,
VCAM1, VCL, VGLL4, VMA21, WEE1, WFS1, WNK4, WNT5B, XPO6, XPOT, YARS1, YWHAQ, ZBTB18, ZFP36L1, ZFP36L2, ZFPM1, ZMYND8, ZNF217, ZNF367, ZNF644, ZNF697, ZNF703, ZNF768, ZNF850

Down-regulated or lower (775):
A4GALT, ABCB1, ABCG2, ABHD18, ABLIM3, ACAD9, ACKR3, ACP3, ACSM3, ACSS1, ACTBL2, ADAMTS7, ADCK2, ADCY6, ADD3, ADGRD1, ADH5, ADIRF, AGBL5, AGPS, AHCYL2, AK1, AKR1B1, ALAD, ALCAM,
ALDH1A2, ALDH3A2, ALG9, AMZ2, ANKRD13A, ANKRD13C, ANOS1, ANXA7, ANXA9, AP1G2, AP1S3, AP2M1, APBB1IP, APH1A, APLP2, APOOL, ARF3, ARF5, ARFGAP3, ARFIP1, ARHGAP18, ARHGAP19, ARHGAP26, ARHGAP42, ARHGDIA,
ARHGEF5, ARID1A, ARL10, ARL3, ARL8A, ARLN, ARMH3, ARPIN-AP3S2, ARPP19, ARRB2, ARSI, ASAH1, ASB1, ASB13, ATAD2, ATF7IP2, ATG13, ATG5, ATP11A, ATP13A3, ATP2B4, ATP5F1A, ATP5MC3, ATP7A, AXL,
B3GNT2, B4GALT1, BABAM2, BACE1, BAHCC1, BCL2L13, BGN, BHLHE40, BLMH, BLTP2, BLVRB, BMAL1, BNC1, BPHL, BPNT2, BRK1, BTN3A2, C14orf132, C1QTNF1, C1QTNF6, C3, C4orf46, C6orf132, C6orf89, CA12,
CA5B, CABLES2, CACNA1G, CADM3, CALB2, CALR, CANX, CAPN5, CAV1, CCDC80, CCDC85A, CCN5, CCNA1, CCNB1, CCNB2, CD9, CDC25B, CDC42SE1, CDH10, CDKN1B, CDKN2C, CDPF1, CELF2, CELSR2, CENPB,
CEP89, CETN2, CFL2, CGNL1, CHCHD2, CHIC1, CHMP2A, CHMP2B, CHST12, CHUK, CIRBP, CLASP2, CLCN3, CLCN4, CLIP3, CLMP, CLSTN1, CNKSR2, CNOT7, COA3, COPS7A, COX17, COX6A1, COX7C, CPA4,
CPNE3, CRACD, CREB3L4, CRIM1, CSDC2, CSRP2, CTSD, CTSV, CUEDC1, CXXC5, CYB561D1, CYB5R3, CYSLTR2, DAB2, DAPK2, DCLK1, DCTN3, DENND5A, DENND6A, DGKA, DHRS2, DHRS4, DHTKD1, DIO2, DKK1,
DNAJC14, DNAL1, DPAGT1, DPY19L1, DRGX, DSEL, DTX3, DUSP16, DYNLT3, EAF1, EDN2, EFNB3, EGFL7, EID1, EIF2D, EIF2S2, ELFN2, ELOVL6, ELP4, EMC8, EMILIN2, ENDOD1, ENPP2, EPB41, EPB41L1,
EPB41L2, EPB41L5, EPHX1, EPS15L1, EPS8, EPSTI1, ERC1, ERCC6, ERG28, ERLIN2, ERN1, ETNK1, EXOC6, EYA3, FABP3, FADS2, FAM219B, FAM8A1, FARP2, FBLN7, FBRS, FBXO9, FBXW11, FBXW2, FCHO1,
FDPS, FDXR, FECH, FERMT2, FGF13, FGF7, FHL2, FIG4, FKBP10, FKBP1B, FKBP3, FKBP4, FMN2, FOS, FOXK1, FOXO4, FPGT, FRAS1, FRK, FSTL1, FSTL3, FTL, FUCA2, FXR2, FYN,
FZR1, G0S2, G3BP2, GABARAP, GALC, GALNT10, GASK1B, GATA6, GCLC, GCNT1, GDNF, GFRA1, GFRA2, GID8, GJA1, GJD3, GLCE, GM2A, GMPPA, GNAI1, GNG12, GNPNAT1, GNS, GOLM1, GPAA1,
GPC6, GPD1L, GPD2, GPNMB, GREB1, GREM1, GRIA3, GRID1, GRINA, GSE1, GSK3B, GTF2A2, GTPBP3, GTSE1, GUCY1A2, H1-0, H1-10, H2AJ, H6PD, HAND1, HAND2, HDAC3, HECTD3, HERPUD2, HID1,
HINT3, HIPK1, HMGB3, HMGCS1, HMGN3, HMMR, HOXA10, HOXA5, HOXA9, HR, HRNR, HSDL2, HSP90B1, HSPB8, ICE2, ID2, IER3, IFT57, IFT80, IGSF10, IL11, INIP, INKA2, INPP4B, INSR,
IPO9, IREB2, IRX3, ISG20L2, ITGA7, ITM2B, ITPK1, JAG1, JAK1, JAZF1, JOSD1, JPT1, KANK2, KAT6A, KAT6B, KCNK15, KCNK6, KCTD11, KDELR3, KDM5C, KDR, KIAA1191, KIF13B, KIF20A, KIF21A,
KIF3C, KITLG, KLF13, KLF7, KRR1, KRT19, KRT72, LAMA4, LAMP1, LAMP2, LANCL1, LAPTM4B, LDB2, LDLR, LEPROTL1, LGR4, LHFPL6, LIMS1, LMAN2, LOC102724023, LONRF2, LOXL4, LPCAT3, LRCH2, LRRC4,
LRRC8A, LSAMP, LTBP1, LUM, LUZP1, LYN, MAF, MAGT1, MAP2K4, MAP3K7, MAPDA, MAPK3, MAPK8IP2, MAPKAPK3, MARCKSL1, MARVELD1, MATN2, MAVS, MBOAT2, MC4R, MCAM, MCC, MCM3, MCM5, MED12,
MED25, MEDAG, MEIS1, MEIS3, METAP1, MFAP3, MGST1, MICALL1, MICOS10-NBL1, MIMS2, MINDY2, MITF, MLEC, MMP15, MOGAT3, MON1B, MREG, MRPL35, MRPS11, MSMO1, MT2A, MTDH, MUSK, MVK, MXD3,
MYBL2, MYRF, NAA50, NACAD, NAGA, NBPF3, NBR1, NCAM2, NCR3LG1, NDFIP2, NDRG2, NDRG3, NDUFA11, NEDD9, NHERF1, NHSL3, NMT2, NMU, NNT, NPC2, NPLOC4, NPPB, NPR2, NPRL2, NPTN,
NPTXR, NPY1R, NR2F1, NREP, NRIP1, NRXN3, NSF, NT5DC1, NTPCR, NUAK1, NUCKS1, OAT, OGFRL1, OPHN1, OSBPL3, OTOP2, PABIR2, PAIP2B, PANK3, PAPSS2, PBX1, PCDHGA12, PCDHGB5, PCGF3, PCMTD1,
PCNX3, PDCD4, PDE4A, PDE7A, PDIA4, PDPK1, PDPN, PDZK1, PELI1, PERP, PEX2, PEX26, PEX6, PGCKA1, PGGT1B, PGLYRP2, PGPEP1, PGR, PHF1, PHLDB2, PIGM, PIGS, PITPNC1, PITX1, PITX2,
PLA2G15, PLCB1, PLEKHA1, PLOD2, PLXNA3, PNMA2, POFUT1, POGLUT1, POLDIP3, POLI, POM121, PPIB, PPP2R1B, PPP2R3A, PPP3CC, PPP4R4, PPT2, PRCP, PRELID3B, PRKAR1A, PRLR, PRR11, PRSS23, PSME3IP1, PTBP3,
PTGFR, PTPRA, PTPRE, PTPRK, PXMP4, RAB11FIP2, RAB11FIP4, RAB1B, RAB31, RAB5B, RAB8B, RAD21, RAD51AP1, RALA, RAP1B, RARG, RASGRF1, RASSF8, RAVER2, RBBP8, RBM24, RBM47, RBP4, RDX, RELCH,
RETREG1, RGS10, RGS7BP, RHBDD1, RHOBTB3, RHOF, RING1, RNF10, RNF103-CHMP3, RNF11, RNF115, RNF139, RNF14, RNF152, RNF167, RNF220, RNMT, RNPEPL1, RPRD1B, RPS20, RPS6KC1, RRAGC, RTL6, RTL8C, RTN3,
RUFY2, RUSC1, S1PR3, SACK1H, SAMD9, SAT2, SBSPON, SCCPDH, SCFD1, SCOC, SDC2, SDCBP, SDHC, SDHD, SEC22B, SEL1L3, SELENOP, SELENOT, SEMA3B, SEPTIN8, SERPINB6, SFRP1, SFT2D1, SGCB, SGMS2,
SGPP1, SH2D3C, SH3BGRL, SHB, SHC3, SIAH2, SIPA1L2, SKAP2, SLC12A6, SLC17A5, SLC22A23, SLC22A3, SLC22A5, SLC25A24, SLC25A39, SLC27A1, SLC27A2, SLC2A4RG, SLC30A1, SLC33A1, SLC35A4, SLC39A1, SLC39A9, SLC46A3, SLC47A1,
SLC50A1, SLC67A2, SLC7A8, SLFN11, SLFN5, SLITRK4, SLX4, SMAD7, SMARCA1, SMIM14, SMIM29, SMIM44, SMOX, SND1, SNX2, SNX24, SNX6, SOCS4, SOD2, SPINT1, SPNS1, SPOCK1, SPTSSA, SQLE, SRFBP1,
SRGAP2, SRP19, SRP72, SRPX2, SS18, SSBP3, SSPN, SSR4, ST3GAL1, ST6GALNAC2, STAC, STAMBP, STARD4, STAT5B, STC2, STK4, STON1, STON2, STX2, STX6, STYX, SULF1, SULT1E1, SUPT4H1, SYBU,
SYTL5, TAB1, TAC4, TACC1, TAF10, TAF15, TBC1D9, TBCA, TCF7L2, TCIRG1, TCTA, TDG, TENM3, TENT4A, TENT5A, TFRC, THBS2, THRA, TIPE3, TLL1, TM7SF2, TMBIM6, TMED10, TMEM106B, TMEM120B,
TMEM123, TMEM200B, TMEM214, TMEM216, TMEM248, TMEM266, TMEM37, TMEM47, TMOD1, TMT1A, TMX4, TOB1, TOM1, TOMM6, TP53I11, TP53INP2, TPCN1, TPD52L1, TPGS2, TPM2, TPMT, TPRG1L, TRAF7, TSPAN15, TSPAN6,
TTLL7, TTPAL, TUBA1A, TUBB2A, TUBB2B, UAP1L1, UBA2, UBE2Q1, UBE3B, UBE3C, UBN1, UGDH, UQCRC2, UROS, USP25, USP46, UXS1, VAT1, VCAN, VEZF1, VIT, VPS35L, VSIG10, VTN, WASF2,
WBP1L, WDFY1, WDR35, WIPF1, WNT16, WNT2B, WSB2, WWTR1, XRN1, YIPF6, YTHDF3, YWHAG, ZBTB41, ZBTB7B, ZFAND6, ZFP36, ZHX1, ZKSCAN2, ZMIZ1, ZNF185, ZNF268, ZNF426, ZNF512B, ZNF660, ZNF704

Study: GSE195503
